# estradiol-5568

Organism: Homo sapiens
Source: Harmonizome dataset CMAP Signatures of Differentially Expressed Genes for Small Molecules
Set type: small molecule perturbation
Association: gene-small molecule associations by differential expression of gene following small molecule perturbation
Measurement: gene expression by microarray

Increased expression (100):
- PDZK1 (PDZ domain containing 1)
- PAPPA2 (pappalysin 2)
- SAMSN1 (SAM domain, SH3 domain and nuclear localization signals 1)
- APC (APC regulator of Wnt signaling pathway)
- SOS2 (SOS Ras/Rho guanine nucleotide exchange factor 2)
- USP9Y (ubiquitin specific peptidase 9 Y-linked)
- CYP27A1 (cytochrome P450 family 27 subfamily A member 1)
- ALOXE3 (arachidonate epidermal lipoxygenase 3)
- STAT6 (signal transducer and activator of transcription 6)
- PWAR5 (Prader Willi/Angelman region RNA 5)
- KIAA0485
- SLC6A2 (solute carrier family 6 member 2)
- ATP11A (ATPase phospholipid transporting 11A)
- WIPF1 (WAS/WASL interacting protein family member 1)
- KCNJ5 (potassium inwardly rectifying channel subfamily J member 5)
- C1orf54 (chromosome 1 open reading frame 54)
- CAMK2B (calcium/calmodulin dependent protein kinase II beta)
- APOBEC2 (apolipoprotein B mRNA editing enzyme catalytic subunit 2)
- KIF25-AS1 (KIF25 antisense RNA 1)
- STAC (SH3 and cysteine rich domain)
- C8A (complement C8 alpha chain)
- HEY2 (hes related family bHLH transcription factor with YRPW motif 2)
- SLC5A2 (solute carrier family 5 member 2)
- TFAP2B (transcription factor AP-2 beta)
- SLC1A7 (solute carrier family 1 member 7)
- GZMA (granzyme A)
- PHC3 (polyhomeotic homolog 3)
- MYCN (MYCN proto-oncogene, bHLH transcription factor)
- CDC42 (cell division cycle 42)
- KBTBD11 (kelch repeat and BTB domain containing 11)
- EGR3 (early growth response 3)
- TGM2 (transglutaminase 2)
- MYBL1 (MYB proto-oncogene like 1)
- SLC9A5 (solute carrier family 9 member A5)
- VPS13C (vacuolar protein sorting 13 homolog C)
- SCNN1B (sodium channel epithelial 1 subunit beta)
- TGFA (transforming growth factor alpha)
- TSC22D3 (TSC22 domain family member 3)
- DPF1 (double PHD fingers 1)
- PTH1R (parathyroid hormone 1 receptor)
- ALOX5 (arachidonate 5-lipoxygenase)
- ALDH1L1 (aldehyde dehydrogenase 1 family member L1)
- CEMIP (cell migration inducing hyaluronidase 1)
- STK17A (serine/threonine kinase 17a)
- SERPINF1 (serpin family F member 1)
- SPPL2B (signal peptide peptidase like 2B)
- CD47 (CD47 molecule)
- FZD7 (frizzled class receptor 7)
- APBA2 (amyloid beta precursor protein binding family A member 2)
- PCDHB6 (protocadherin beta 6)
- SNX29P2 (sorting nexin 29 pseudogene 2)
- SYBU (syntabulin)
- MDM2 (MDM2 proto-oncogene)
- SLC11A1 (solute carrier family 11 member 1)
- TUBA4B (tubulin alpha 4b)
- RGS10 (regulator of G protein signaling 10)
- COL4A6 (collagen type IV alpha 6 chain)
- GLYR1 (glyoxylate reductase 1 homolog)
- RP2 (RP2 activator of ARL3 GTPase)
- FADS3 (fatty acid desaturase 3)
- TP63 (tumor protein p63)
- AQP3 (aquaporin 3 (Gill blood group))
- VEGFA (vascular endothelial growth factor A)
- HCN4 (hyperpolarization activated cyclic nucleotide gated potassium channel 4)
- PLCD1 (phospholipase C delta 1)
- NPY1R (neuropeptide Y receptor Y1)
- RUNDC3A (RUN domain containing 3A)
- MVB12B (multivesicular body subunit 12B)
- BTNL3 (butyrophilin like 3)
- SKI (SKI proto-oncogene)
- HCN2 (hyperpolarization activated cyclic nucleotide gated potassium and sodium channel 2)
- MAFF (MAF bZIP transcription factor F)
- DEF6 (DEF6 guanine nucleotide exchange factor)
- PARVA (parvin alpha)
- ELAVL3 (ELAV like RNA binding protein 3)
- CDKN2A (cyclin dependent kinase inhibitor 2A)
- RFPL1S (RFPL1 antisense RNA 1)
- ARTN (artemin)
- GTPBP1 (GTP binding protein 1)
- AGT (angiotensinogen)
- RPLP2 (ribosomal protein lateral stalk subunit P2)
- ATAT1 (alpha tubulin acetyltransferase 1)
- DNAJB9 (DnaJ heat shock protein family (Hsp40) member B9)
- PGGHG (protein-glucosylgalactosylhydroxylysine glucosidase)
- HUS1 (HUS1 checkpoint clamp component)
- CCNT2 (cyclin T2)
- MYL12A (myosin light chain 12A)
- HTR1D (5-hydroxytryptamine receptor 1D)
- SLC52A1 (solute carrier family 52 member 1)
- SGK1 (serum/glucocorticoid regulated kinase 1)
- NAA80 (N-alpha-acetyltransferase 80, NatH catalytic subunit)
- ING2 (inhibitor of growth family member 2)
- COL2A1 (collagen type II alpha 1 chain)
- GM2A (ganglioside GM2 activator)
- ADD2 (adducin 2)
- ASB1 (ankyrin repeat and SOCS box containing 1)
- MAOB (monoamine oxidase B)
- AMPD3 (adenosine monophosphate deaminase 3)
- GLS (glutaminase)
- CYP2B7P (cytochrome P450 family 2 subfamily B member 7, pseudogene)

Decreased expression (100):
ALG12, NUDT18, ADGRE5, SAA4, SAYSD1, EXD3, CDC42EP1, TSC22D4, ZNF205, C22orf46P, ZNF862, PITPNM1, ARR3, OSGIN1, SMIM14, RSPH14, ZNF248, VASH2, ZFHX2, LRCH1, GAMT, CCDC69, RHPN1-AS1, NACA2, FURIN,
CPNE7, INO80D, ABCA7, S100A9, B3GNT3, PLSCR4, NTF3, FRMD1, KLRG1, DNMT3A, RPAP1, TNS2, RPL23AP32, HOXA4, H1-4, ZNF446, SMARCD3, C14orf93, GMPR, HLA-J, TEP1, MICALL2, H1-3, FBRS, ITGA3,
FHIT, ZNF639, FLJ11710, GABRB2, SGCG, LIN7A, ONECUT2, FZD4, CYP1A1, RELB, EFNA3, KCNIP1, SLIT2, SLCO2A1, TGFBR3, ZNF204P, GUSBP3, PARD6A, ARHGEF17, VIM, ARRB1, SLC3A1, C8ORF60, AHNAK2, PRELID3A,
PADI1, CAPN5, HS3ST3A1, FKBP10, BAX, TRPV6, THNSL2, MATK, DDIT3, SREK1IP1, LZTS3, C5AR2, ELOA2, TRAIP, HPS6, VHL, TIGD6, FGF6, KLF2, MFAP2, UNC93B1, RPL10L, HDAC5, ANXA2P3, WDR62
